Organism: Homo sapiens
Source: Harmonizome dataset LINCS L1000 CMAP Signatures of Differentially Expressed Genes for Small Molecules
Set type: small molecule perturbation
Association: gene-small molecule associations by differential expression of gene following small molecule perturbation
Measurement: gene expression by L1000 assay

Increased expression (82):
- 1060P11.3
- ABHD4 (abhydrolase domain containing 4, N-acyl phospholipase B)
- ACKR3 (atypical chemokine receptor 3)
- ALDH6A1 (aldehyde dehydrogenase 6 family member A1)
- AREG (amphiregulin)
- ASMTL (acetylserotonin O-methyltransferase like)
- ASS1 (argininosuccinate synthase 1)
- ATF3 (activating transcription factor 3)
- BAD (BCL2 associated agonist of cell death)
- BBLN (bublin coiled coil protein)
- BPHL (biphenyl hydrolase like)
- BSG (basigin (Ok blood group))
- BTG2 (BTG anti-proliferation factor 2)
- CASP1 (caspase 1)
- CEBPD (CCAAT enhancer binding protein delta)
- CES1 (carboxylesterase 1)
- CHI3L1 (chitinase 3 like 1)
- COLEC12 (collectin subfamily member 12)
- CPD (carboxypeptidase D)
- CREG1 (cellular repressor of E1A stimulated genes 1)
- CTSA (cathepsin A)
- DDIT3 (DNA damage inducible transcript 3)
- DDIT4 (DNA damage inducible transcript 4)
- EIF4B (eukaryotic translation initiation factor 4B)
- EMP2 (epithelial membrane protein 2)
- EPHX1 (epoxide hydrolase 1)
- EXPH5 (exophilin 5)
- FBLN1 (fibulin 1)
- FBN2 (fibrillin 2)
- FCGBP (Fc gamma binding protein)
- FGFR2 (fibroblast growth factor receptor 2)
- FTH1 (ferritin heavy chain 1)
- GAGE3
- GBA1LP (glucosylceramidase beta 1 like, pseudogene)
- GLDC (glycine decarboxylase)
- GLUL (glutamate-ammonia ligase)
- GPNMB (glycoprotein nmb)
- GPR137B (G protein-coupled receptor 137B)
- GPX4 (glutathione peroxidase 4)
- H1-0 (H1.0 linker histone)
- H1-10 (H1.10 linker histone)
- H2AC6 (H2A clustered histone 6)
- H2BC5 (H2B clustered histone 5)
- HMGCS1 (3-hydroxy-3-methylglutaryl-CoA synthase 1)
- HMOX1 (heme oxygenase 1)
- HOXA5 (homeobox A5)
- HPGD (15-hydroxyprostaglandin dehydrogenase)
- IGFBP5 (insulin like growth factor binding protein 5)
- IL1R1 (interleukin 1 receptor type 1)
- INSIG1 (insulin induced gene 1)
- KLHL24 (kelch like family member 24)
- LMO3 (LIM domain only 3)
- MAGEA3 (MAGE family member A3)
- MAGEA6 (MAGE family member A6)
- MTUS1 (microtubule associated scaffold protein 1)
- NEAT1 (nuclear paraspeckle assembly transcript 1)
- NQO1 (NAD(P)H quinone dehydrogenase 1)
- NUPR1 (nuclear protein 1, transcriptional regulator)
- OSR2 (odd-skipped related transciption factor 2)
- PBXIP1 (PBX homeobox interacting protein 1)
- PCDH9 (protocadherin 9)
- PEG10 (paternally expressed 10)
- PHGDH (phosphoglycerate dehydrogenase)
- PLAAT3 (phospholipase A and acyltransferase 3)
- PPL (periplakin)
- PRKAR2B (protein kinase cAMP-dependent type II regulatory subunit beta)
- PTEN (phosphatase and tensin homolog)
- PTN (pleiotrophin)
- RCBTB2 (RCC1 and BTB domain containing protein 2)
- RGS2 (regulator of G protein signaling 2)
- RTN3 (reticulon 3)
- SLC7A11 (solute carrier family 7 member 11)
- SQSTM1 (sequestosome 1)
- TCFL5 (transcription factor like 5)
- TKT (transketolase)
- TM7SF2 (transmembrane 7 superfamily member 2)
- TM9SF3 (transmembrane 9 superfamily member 3)
- TPBG (trophoblast glycoprotein)
- TXNIP (thioredoxin interacting protein)
- TXNRD1 (thioredoxin reductase 1)
- WLS (Wnt ligand secretion mediator)
- XIST (X inactive specific transcript)

Decreased expression (136):
- PSMD14 (proteasome 26S subunit, non-ATPase 14)
- CXCL10 (C-X-C motif chemokine ligand 10)
- THBS1 (thrombospondin 1)
- ALCAM (activated leukocyte cell adhesion molecule)
- SERPINE1 (serpin family E member 1)
- KRT16 (keratin 16)
- IFRD2 (interferon related developmental regulator 2)
- CNN3 (calponin 3)
- IGHM (immunoglobulin heavy constant mu)
- XBP1 (X-box binding protein 1)
- MICAL2 (microtubule associated monooxygenase, calponin and LIM domain containing 2)
- PON2 (paraoxonase 2)
- KRT10 (keratin 10)
- AMIGO2 (adhesion molecule with Ig like domain 2)
- MDFIC (MyoD family inhibitor domain containing)
- IGL (immunoglobulin lambda locus)
- SOX9 (SRY-box transcription factor 9)
- WSB2 (WD repeat and SOCS box containing 2)
- TPI1 (triosephosphate isomerase 1)
- HBEGF (heparin binding EGF like growth factor)
- RRAS2 (RAS related 2)
- COL5A1 (collagen type V alpha 1 chain)
- LTBP2 (latent transforming growth factor beta binding protein 2)
- GZMK (granzyme K)
- DHRS7 (dehydrogenase/reductase 7)
- SLC20A1 (solute carrier family 20 member 1)
- GBE1 (1,4-alpha-glucan branching enzyme 1)
- ENC1 (ectodermal-neural cortex 1)
- TM4SF1 (transmembrane 4 L six family member 1)
- ME2 (malic enzyme 2)
- GGH (gamma-glutamyl hydrolase)
- TPM4 (tropomyosin 4)
- BACE2 (beta-secretase 2)
- KRT17 (keratin 17)
- NKX3-1 (NK3 homeobox 1)
- CD58 (CD58 molecule)
- IGLJ3 (immunoglobulin lambda joining 3)
- JCHAIN (joining chain of multimeric IgA and IgM)
- CCL2 (C-C motif chemokine ligand 2)
- RASA1 (RAS p21 protein activator 1)
- CTNNAL1 (catenin alpha like 1)
- CYTL1 (cytokine like 1)
- AXL (AXL receptor tyrosine kinase)
- PRPS1 (phosphoribosyl pyrophosphate synthetase 1)
- TXNDC9 (thioredoxin domain containing 9)
- FKBP11 (FKBP prolyl isomerase 11)
- PRPS2 (phosphoribosyl pyrophosphate synthetase 2)
- ANXA3 (annexin A3)
- IER3 (immediate early response 3)
- PADI2 (peptidyl arginine deiminase 2)
- SRGN (serglycin)
- IGFBP3 (insulin like growth factor binding protein 3)
- YTHDF1 (YTH N6-methyladenosine RNA binding protein F1)
- P2RX5 (purinergic receptor P2X 5)
- ADAM12 (ADAM metallopeptidase domain 12)
- FABP7 (fatty acid binding protein 7)
- PYCR1 (pyrroline-5-carboxylate reductase 1)
- CCN2 (cellular communication network factor 2)
- SEL1L3 (SEL1L family member 3)
- CYCS (cytochrome c, somatic)
- TNC (tenascin C)
- TGFBI (transforming growth factor beta induced)
- SLC22A3 (solute carrier family 22 member 3)
- SPHK1 (sphingosine kinase 1)
- SLC16A3 (solute carrier family 16 member 3)
- TGM2 (transglutaminase 2)
- LXN (latexin)
- DLK1 (delta like non-canonical Notch ligand 1)
- LRRC59 (leucine rich repeat containing 59)
- VDAC1 (voltage dependent anion channel 1)
- FOSL1 (FOS like 1, AP-1 transcription factor subunit)
- EIF5 (eukaryotic translation initiation factor 5)
- ELK3 (ETS transcription factor ELK3)
- PRDX4 (peroxiredoxin 4)
- CXCL9 (C-X-C motif chemokine ligand 9)
- GLIPR1 (GLI pathogenesis related 1)
- WDR7 (WD repeat domain 7)
- JMJD6 (jumonji domain containing 6, arginine demethylase and lysine hydroxylase)
- PLA2G2A (phospholipase A2 group IIA)
- TSPAN13 (tetraspanin 13)
- PGK1 (phosphoglycerate kinase 1)
- CD69 (CD69 molecule)
- PLBD1 (phospholipase B domain containing 1)
- KDELR3 (KDEL endoplasmic reticulum protein retention receptor 3)
- TCN1 (transcobalamin 1)
- NME1 (NME/NM23 nucleoside diphosphate kinase 1)
- KRT14 (keratin 14)
- VOPP1 (VOPP1 WW domain binding protein)
- BNIP3 (BCL2 interacting protein 3)
- VLDLR (very low density lipoprotein receptor)
- MAP4K4 (mitogen-activated protein kinase kinase kinase kinase 4)
- HOMER2 (homer scaffold protein 2)
- TRAF5 (TNF receptor associated factor 5)
- GTF3A (general transcription factor IIIA)
- PDGFC (platelet derived growth factor C)
- S100A2 (S100 calcium binding protein A2)
- TRIB2 (tribbles pseudokinase 2)
- SEC61G (SEC61 translocon subunit gamma)
- TPM1 (tropomyosin 1)
- CXCL14 (C-X-C motif chemokine ligand 14)
- MYBPC1 (myosin binding protein C1)
- FABP5 (fatty acid binding protein 5)
- CFLAR (CASP8 and FADD like apoptosis regulator)
- LOX (lysyl oxidase)
- MARCKS (myristoylated alanine rich protein kinase C substrate)
- ACTN1 (actinin alpha 1)
- DSC2 (desmocollin 2)
- ACTA1 (actin alpha 1, skeletal muscle)
- CDH2 (cadherin 2)
- MOK (MOK protein kinase)
- EPHB2 (EPH receptor B2)
- CD59 (CD59 molecule (CD59 blood group))
- CXCL12 (C-X-C motif chemokine ligand 12)
- GBP1 (guanylate binding protein 1)
- IL32 (interleukin 32)
- AZGP1 (alpha-2-glycoprotein 1, zinc-binding)
- TMEM47 (transmembrane protein 47)
- SEMA3C (semaphorin 3C)
- RHOB (ras homolog family member B)
- MBNL2 (muscleblind like splicing regulator 2)
- NET1 (neuroepithelial cell transforming 1)
- PLAGL1 (PLAG1 like zinc finger 1)
- AK4 (adenylate kinase 4)
- RGS4 (regulator of G protein signaling 4)
- MYBL1 (MYB proto-oncogene like 1)
- SERPINE2 (serpin family E member 2)
- MS4A1 (membrane spanning 4-domains A1)
- PIN1 (peptidylprolyl cis/trans isomerase, NIMA-interacting 1)
- SACS (sacsin molecular chaperone)
- TSPO (translocator protein)
- SMYD2 (SET and MYND domain containing 2)
- EDN1 (endothelin 1)
- TGFBR2 (transforming growth factor beta receptor 2)
- ZNF274 (zinc finger protein 274)
- STK17A (serine/threonine kinase 17a)
- KRT6B (keratin 6B)

Gene list: BRD-K36740062_GSK-1070916_HA1E_24_h_10_um
